Organism: Homo sapiens
Source: Harmonizome dataset Tahoe Therapeutics Tahoe 100M Perturbation Atlas
Set type: drug perturbation
Association: gene-drug perturbation associations by differential expression of gene following drug perturbation
Measurement: gene expression by RNA-seq

Increased expression (100):
CD55 PM20D1 IGFBP3 MCL1 DST RPS6 ASPH ZC3HAV1 BASP1 SPTBN1 EPB41L3 FN1 BNIP3 EEF1A1 RGS2 BZW1 NR4A3 KYNU CENPF SMOC1 SFTPA2 MT2A PLEKHA5 INHBA RPL3
PDGFA EEF1G HSPA8 GNAS NR4A1 PPP1R15A PDLIM5 RPS12 VIM EGR1 SEMA3A HLA-A FNDC3A GAPDH CLU VCL TPM3 B2M SERPINE2 MSN MKI67 ITPRID2 TOP2A IL6 BHLHE40
SLC38A2 RAB3B NDRG1 AKAP12 TBXT P4HB PABPC1 UBC TMX4 EPHA4 APLP2 LAMB1 IFIT3 TMF1 P3H2 PYGL PSD3 NPM1 PCBP3 EIF4B CHL1 HADHA OASL GOLGB1 PITPNC1
ELL2 RIGI RYR2 STC1 TBC1D8 SLK FTH1 SYAP1 ARRDC3 RASSF8 MAP7 MT1X RPS2 ITGA6 YBX3 KTN1 NFE2L1 TPI1 NHS IFIT2 PDIA6 P4HA1 NCOR2 NR4A2 YBX1

Decreased expression (100):
- HSPA5 (heat shock protein family A (Hsp70) member 5)
- TXNRD1 (thioredoxin reductase 1)
- TRIO (trio Rho guanine nucleotide exchange factor)
- NAMPT (nicotinamide phosphoribosyltransferase)
- RPS24 (ribosomal protein S24)
- MDM2 (MDM2 proto-oncogene)
- NAP1L1 (nucleosome assembly protein 1 like 1)
- CDH11 (cadherin 11)
- TM4SF1 (transmembrane 4 L six family member 1)
- CXCL8 (C-X-C motif chemokine ligand 8)
- EFNA5 (ephrin A5)
- TNPO1 (transportin 1)
- ERO1A (endoplasmic reticulum oxidoreductase 1 alpha)
- NEK7 (NIMA related kinase 7)
- CDH13 (cadherin 13)
- TPT1 (tumor protein, translationally-controlled 1)
- RTN4 (reticulon 4)
- GDA (guanine deaminase)
- SPOCK1 (SPARC (osteonectin), cwcv and kazal like domains proteoglycan 1)
- TFPI2 (tissue factor pathway inhibitor 2)
- USP3 (ubiquitin specific peptidase 3)
- CRIM1 (cysteine rich transmembrane BMP regulator 1)
- PTPN12 (protein tyrosine phosphatase non-receptor type 12)
- NALF1 (NALCN channel auxiliary factor 1)
- SPAG9 (sperm associated antigen 9)
- BIRC6 (baculoviral IAP repeat containing 6)
- ACTG1 (actin gamma 1)
- RPL23 (ribosomal protein L23)
- AKR1C1 (aldo-keto reductase family 1 member C1)
- HIF1A (hypoxia inducible factor 1 subunit alpha)
- ARID4B (AT-rich interaction domain 4B)
- RPLP0 (ribosomal protein lateral stalk subunit P0)
- TAF1D (TATA-box binding protein associated factor, RNA polymerase I subunit D)
- NF1 (neurofibromin 1)
- SCD (stearoyl-CoA desaturase)
- VDAC1 (voltage dependent anion channel 1)
- HNRNPA2B1 (heterogeneous nuclear ribonucleoprotein A2/B1)
- PLCB4 (phospholipase C beta 4)
- LRPPRC (leucine rich pentatricopeptide repeat containing)
- RBM39 (RNA binding motif protein 39)
- AGFG1 (ArfGAP with FG repeats 1)
- RPL35A (ribosomal protein L35a)
- WDR43 (WD repeat domain 43)
- ZFAND3 (zinc finger AN1-type containing 3)
- RAP1B (RAP1B, member of RAS oncogene family)
- RPLP1 (ribosomal protein lateral stalk subunit P1)
- USP34 (ubiquitin specific peptidase 34)
- PTK2 (protein tyrosine kinase 2)
- NUFIP2 (nuclear FMR1 interacting protein 2)
- AKT3 (AKT serine/threonine kinase 3)
- NRCAM (neuronal cell adhesion molecule)
- OLA1 (Obg like ATPase 1)
- PUM2 (pumilio RNA binding family member 2)
- DHX9 (DExH-box helicase 9)
- NPEPPS (aminopeptidase puromycin sensitive)
- SMYD3 (SET and MYND domain containing 3)
- ENAH (ENAH actin regulator)
- PSMD14 (proteasome 26S subunit, non-ATPase 14)
- NFE2L2 (NFE2 like bZIP transcription factor 2)
- ZNF207 (zinc finger protein 207)
- PALLD (palladin, cytoskeletal associated protein)
- KPNB1 (karyopherin subunit beta 1)
- MED13 (mediator complex subunit 13)
- NT5C2 (5'-nucleotidase, cytosolic II)
- AHCTF1 (AT-hook containing transcription factor 1)
- COG5 (component of oligomeric golgi complex 5)
- NCKAP1 (NCK associated protein 1)
- POLR2A (RNA polymerase II subunit A)
- KDM3A (lysine demethylase 3A)
- ARF1 (ARF GTPase 1)
- ATP13A3 (ATPase 13A3)
- IPO7 (importin 7)
- PGK1 (phosphoglycerate kinase 1)
- NBAS (NBAS subunit of NRZ tethering complex)
- GRAMD1B (GRAM domain containing 1B)
- ANKRD17 (ankyrin repeat domain 17)
- ANKRD28 (ankyrin repeat domain 28)
- ABL2 (ABL proto-oncogene 2, non-receptor tyrosine kinase)
- MAN2A1 (mannosidase alpha class 2A member 1)
- G3BP1 (G3BP stress granule assembly factor 1)
- XPR1 (xenotropic and polytropic retrovirus receptor 1)
- KDM6A (lysine demethylase 6A)
- GPHN (gephyrin)
- MED13L (mediator complex subunit 13L)
- TCERG1 (transcription elongation regulator 1)
- MATR3 (matrin 3)
- GNGT1 (G protein subunit gamma transducin 1)
- MORF4L2 (mortality factor 4 like 2)
- TMEM131 (transmembrane protein 131)
- MKLN1 (muskelin 1)
- SLC7A11 (solute carrier family 7 member 11)
- STRN3 (striatin 3)
- PDE10A (phosphodiesterase 10A)
- GPAT3 (glycerol-3-phosphate acyltransferase 3)
- PRRC2B (proline rich coiled-coil 2B)
- COL4A5 (collagen type IV alpha 5 chain)
- IARS1 (isoleucyl-tRNA synthetase 1)
- RPL9 (ribosomal protein L9)
- SMURF1 (SMAD specific E3 ubiquitin protein ligase 1)
- TSC22D2 (TSC22 domain family member 2)

Set: Bicalutamide_NCI-H460
Bicalutamide perturbation in NCI-H460 cell line (Tahoe Therapeutics)
